# Benoxaprofen-89 mg/kg in CMC-Rat-Liver-5d

Organism: Rattus norvegicus
Source: Enrichr library DrugMatrix
Set type: genes differentially expressed in rat or human cells and tissues after a compound
Resource: https://ntp.niehs.nih.gov/drugmatrix/

Up-regulated or higher (305):
Arg1, Acox1, Atp5mc3, Selenof, Hnrnpk, Tmem97, Tmem38b, Sec23b, Cmbl, Havcr1, Dcn, Aig1, Hmox1, Sec22b, Rbis, Mfsd2a, Serp1, Polg2, Sorbs1, Nap1l1, Cstb, Plpp3, Hp, Nlgn2, C3,
Hprt1, Psma6, Lamp1, Slc27a2, Acaa1b, Mtch2, Cxcl1, Mrpl41, Cltc, Pex11a, Immt, Echs1, Glyatl2, Bet1, Phb2, Hpn, Slc25a20, Acsl3, Fetub, Reep6, Adh1c, Idi1, Ninj1, Aldh6a1, Ndufa3,
Atp5f1d, Pecr, Afg3l2, Itih4, Ehhadh, Lbp, Ndufa5, Cpt1b, Eif2s2, Ube2g2, Sult1a1, Babam2, Bsg, Usp5, Fah, Timm8a1, Cyp3a23-3a1, Copz1, LOC679725, Tm4sf4, Hmgb1, Serping1, Acox2, Gstt3, Sdhb, Hadh,
Rapgef4, Cpt2, Ppcs, Rps19, Smim14, Ssr1, Pacc1, Rcl1, Fth1, Abcd3, Gda, Serpina3n, Slc38a3, Galnt2, Eif4a1, Msmo1, Icam1, UGT1A6, Tat, Slc3a2, Tmem183a, Rps5, Lyplal1, Wdr83os, Clu,
LOC120102456, Echdc1, Bfar, Gtf2h5, Mrpl43, Ahcy, Lcn2, Ldhal1, Pdia3, Cyb5b, C4bpb, Nudt21, Ephx2, Creld2, Myo1b, Mrps12, Cyp1a1, Prkar2a, Cox7b, Dnajc3, Plac8, C1s, Rraga, Tp53i13, Pcolce,
Nrbp2, Tmed10, Apoc1, Atp5f1a, Rab11a, C13h1orf115, Akr1d1, Hsd17b6, Vmp1, Cyp8b1, Mrfap1, Aadat, Tm9sf2, Sec11c, A2m, Ppp2ca, Parl, C1qbp, Timm10, Cdc50a, Rab5if, Pfkfb1, Canx, Acsl4, Alb,
Gemin6, Plpp5, Nudt7, Kgd4, Upb1, Herpud1, Mat1a, Acsl1, C9, Decr1, Hmgcs1, Cd63, Uox, Rpl12, Orm1, Churc1, Cisd3, Gadd45a, Ndufb5, Pcsk6, Ciapin1, Bpnt1, Hadhb, S100a9, Rps8,
Tmem256, Pgam1, Sephs2, Txnip, Vdac3, Rpl10a, Sec11a, Arf4, Fkbp11, Mrps7, Gc, Zfp638, Cidea, Vnn1, Ebp, Tacr1, Pdk4, Cpne8, Plpbp, Rbm3, Cpt1a, Nek6, Stap2, Acat1, Retreg1,
Napa, Hnrnpf, Nqo1, Tmem176a, Nipsnap1, Pah, Rpl23, C4bpa, Klf9, Nupr1, Pnpla2, Pxmp2, Ube2b, Adtrp, Acaa2, Micos10, Ndufb11, Higd1a, Tmed2, Rps20, HIAT1, Sc5d, G3bp2, Sdf2l1, Timm17a,
Cycs, Txn1, Acadvl, Uso1, Grpel1, Btg2, Gnmt, Rpsa, Retsat, Klf15, Arf5, RGD1565157, Myadm, Src, Sdhd, Bckdhb, Slpi, Nme2, Emc3, Cfi, Emc6, Atp5mc1, Kdelr2, Srsf5, Manf,
Sod2, Serpina11, Egln1, Ssr3, As3mt, Cisd1, Rpl39, Tpt1, Rps3a, Tbca, Tgm2, Tmem14c, Pdia4, Fmo5, Psma1, Sds, Ldha, Slc38a4, Rps6, Fgb, Vegfa, Mrpl30, Rdh16, Cd36, Timm23,
Prelid1, Syvn1, Slc4a4, Dapk1, Stat3, Psma2, Crat, Cyp51, Gtf2b, Eef1b2, Cyp7a1, Cd302, Tprg1l, Ppif, Commd5, Hibadh, Spcs3, Chpt1, Gldc, Ccl22, Mlycd, Cxxc5, Tfrc, Cd14, Kmt2b,
Gabarap, Rps10, Enc1, Cp

Down-regulated or lower (295):
Aadac, Abat, Abcb11, Abcc2, Abcc6, Abhd14b, Abhd2, Acadm, Acly, Adh4, Adora3, Akr1a1, Akr1c14, Akr7a3, Alad, Alas2, Alcam, Aldh3a2, Amacr, Ang, Aox1, Apcs, Apoa1, Apoa2, Apoa5,
Apoe, Arap1, Arhgef19, Asgr2, Aspg, Atf3, Atp6ap2, Avpr1a, Azgp1, Baat, Bkgd, Bola1, C1qa, C1qb, C1qc, Ca3, Calm2, Ccdc80, Ccl6, Cd74, Cdh1, Cdh17, Cdip1, Cdo1, Cept1,
Ces1c, Ces1e, Chka, Clec4f, Comt, Cops4, Cpn1, Cpq, Creg1, Crem, Crym, Csrp1, Ctdsp1, Cth, Ctsc, Cuta, Cxcl12, Cyp1a2, Cyp2c11, Cyp2c22, Cyp2c6, Cyp2e1, Cyp2f4, Cyp3a18, Cyp4f6,
Dcxr, Ddc, Depp1, Dgat2, Dhrs3, Dhtkd1, Diaph1, Dio1, Dnase1l3, Dpp4, Dpys, Dus1l, Eci3, Eef2, Ei24, Enpep, Enpp1, Ephx1, Erp29, Esd, Fabp1, Fabp7, Fads1, Fads2, Fahd2a,
Fasn, Fbxo7, Fcgrt, Fcna, Fmo1, Fmo3, Ftcd, G0s2, G6pc1, Gamt, Gbe1, Gcgr, Gck, Gckr, Gclc, Gclm, Gjb1, Gk, Glod5, Glul, Grhpr, Gsta2, Gstm1, Gsta3, Gusb, Gys2,
Hacl1, Hal, Hao2, Helz2, Hrg, Hsd17b2, Hsd3b7, Hspa8, Htra1, Ibsp, Igfbp2, Igfbp3, Inhbe, Inmt, Inpp5d, Insig2, Isca2, Itih3, Ivns1abp, Jchain, Jtb, Kctd6, Khk, Pnp, Klkb1,
Kynu, Lamp2, Lcat, Lgals8, Lipc, LOC100125365, LOC100910973, LOC120101643, LOC685548, Macroh2a1, Maob, Map2k5, Mbl1, Mgat4b, Mgmt, Mgst1, Mpc1, Mpst, Mtarc1, Mtarc2, Naxe, Ndufb10, Ndufb7, Nfe2l2, Nfib,
Nit1, Nlrp6, Nme3, Nr1h3, Nr1h4, Nrep, Nsdhl, Nt5e, Oaf, Osbpl9, Osgin1, Otc, Papss2, Pck1, Pdia5, Pemt, Pgrmc1, Phlda3, Pigr, Pklr, Plbd2, Plcg1, Plg, Pmvk, Pon1,
Pon2, Ppa1, Ppdpf, Ppp1r3c, Prdx1, Prodh2, Prph, Psmb3, Psmb7, Psme1, Ptgr1, Pttg1ip, Pxmp4, Rab29, Rb1, Rbp1, Rcbtb2, Reln, RGD1561181, Rida, Rnls, Rpl6, Rps11, Rps15, RT1-Da,
Scarb1, Sccpdh, Sdc2, Secisbp2l, Selenop, Serpina3c, Serpina3m, Serpind1, Slc10a1, Slc19a2, Slc22a1, Slc22a18, Slc22a7, Slc25a30, Slc2a2, Slc37a4, Slc39a8, Slc46a1, Slc66a2, Slc6a13, Slco1a1, Slco2b1, Smad5, Smpd1, Snrnp25,
Snx3, Sod1, Sparc, Spp2, Srd5a1, Stac3, Stard10, Stbd1, Stmn1, Stmp1, Sts, Stt3b, SULT1C1, Sult1e1, Sult2a1, Tcp1, Tgoln2, Tle5, Tmed9, Tmem135, Tmem150a, Tmem205, Tmem223, Tmem50a, Trap1,
Tsc22d1, Tsku, Tst, Ttn, Tubb4b, Txndc15, Ugdh, Ugp2, Ugt2b15, Urod, Use1, Vkorc1, Vtn, Wfdc2, Xpo7, Xylb, Zfand6, Zfp36l1, Znrf1
